Organism: Homo sapiens
Source: Enrichr library LINCS L1000 Chem Pert
Set type: genes differentially expressed after treatment with a drug or compound
Resource: https://clue.io/

Up-regulated or higher (37):
ACOX1, SLC22A1, KLHL21, PLXNA1, BABAM2, PFKL, ATXN7L1, CPS1, SSTR3, SLC3A2, ZSCAN12, ACTL8, EIF4EBP2, OPLAH, ERC2, ADAMTS2, CREM, HERC6, PLP1, ZNHIT2, CPNE6, CD33, SPPL2B, BRAP, GYPA,
IFNA2, ATP9B, NT5DC2, EHD1, PRKACA, ANO10, GARRE1, KCNJ12, ZNF783, RPL31, PLS3, SIKE1

Down-regulated or lower (56):
P2RY2 ACSF2 DOCK6 BDH2 MARS1 NTRK2 KIR3DL1 GCLC ATXN1 CDC14B CBFA2T2 HSPG2 PRKX HUNK P2RY14 ENPP1 ALOX5AP PRRC2C SYTL2 ITGA8 HUS1 IDH3A NRF1 ECPAS CUL9
PSMB5 COPS7B XYLB KAT8 CLIP1 DTX2 CD164 TJAP1 TBC1D1 TMEM156 PCLAF PROM1 NPAS2 BTF3P11 TAF4 CAPN9 KLHL26 CXCR5 ALMS1 PTPRC KRT31 MARF1 NRL TBC1D13 LDLRAP1
PRDX4 CCDC30 ATP6V0A1 SULT1E1 KIF14 RBCK1

Gene set: CPC009 HCC515 6H-BRD-K27290412-10.0
